Organism: Homo sapiens
Source: Enrichr library RNAseq Automatic GEO Signatures Human
Set type: genes differentially expressed between conditions of a GEO RNA-seq study

Up-regulated or higher (250):
ABCC2, ACSL5, ACTB, ACTG1, ADM, AGPAT4, AHNAK, AHNAK2, ALDOC, ANGPTL4, ANKRD37, ANXA10, APLP2, AQP3, ARHGAP26, ARL14EPL, ASNS, ATF5, ATG12, ATP2B4, AURKB, B4GALT5, BAIAP3, BHLHE40, BMP4,
BNIP3, BUB1, BUB1B, CA12, CAMK2D, CANX, CCNB1, CCNF, CD22, CDC25B, CDCA2, CFAP20DC, CHAF1A, CIT, CKMT1A, CKMT1B, CLK1, CLK2, COL18A1, COL4A5, CPAP, CPOX, CRABP2, CSPG4, CSRP2,
CYP1A1, CYP26B1, CYP4F12, DACT1, DCLK1, DDAH2, DDIT4, DDIT4L, DGLUCY, DHRS2, DKK4, DPP4, DUSP6, EFNB2, EGR1, EHBP1L1, ENO2, FAM110C, FKBP5, FLNA, FLNB, FLOT1, FN1, FOS, FOSL1,
FOSL2, FUS, GCOM1, GEM, GLG1, GLRX, GPI, GRAMD1B, GREB1L, GRHL1, GRHL3, GRIN2B, GSDMB, GTSE1, H1-0, HBE1, HCFC1R1, HEPH, HES1, HILPDA, HJURP, HMGB2, HMOX1, HPCAL1, HYOU1,
ID1, ID2, IER2, IGF2BP3, IGFBP3, INCENP, IRF7, ITGA2, ITGA3, ITPRID2, JARID2, JUN, KANK2, KDM3A, KDM7A, KIAA0040, KIF14, KIF20A, KIF23, KIF2C, KIF4A, KIFC1, KLF4, KLF5, KLF6,
KRT13, KRT15, LAMB1, LAMC1, LAMC2, LARGE1, LPCAT1, LRP1, LRP1B, LRRK1, MAG, MAGI1, MALL, MAN1A1, MAOB, MBOAT2, MEIS3, MFGE8, MIDN, MKI67, MMP1, MMRN2, MPP7, MUC16, MYBL2,
MYH15, NAB2, NCAPG2, NCAPH, NDRG1, NEDD9, NES, NFIL3, NGFR, NOSTRIN, OASL, OBSCN, ODF2, OGDHL, OLFM1, OSBPL2, P4HA1, P4HA2, P4HB, PAG1, PALLD, PAM, PAQR6, PBX1, PCDH7,
PDE4B, PDLIM5, PDLIM7, PER1, PFKFB4, PIM1, PIP4K2A, PLAUR, PLEC, PLEK2, PLEKHA4, PLIN2, PLOD1, PLXNA3, PPFIA4, PPL, PRF1, PRKACB, PSCA, PSRC1, PTMA, RAB31, RASA4, RETSAT, RNF145,
RNF43, RP11-244H3.4, RUMY3, S100A10, SACK1A, SEMA3A, SEPTIN10, SERPINB1, SERPINE1, SESTD1, SETD5, SH2B3, SLC2A3, SLCO4A1, SMAD7, SNCG, SOX4, SPARC, SPRY4, STN1, STRIP2, STX1A, STXBP6, SULT1C2, SYNJ2,
SYT12, TAF7, TBX3, TCF7L2, TEX19, TICRR, TIMELESS, TIMP1, TMED7-TICAM2, TMEM132B, TMSB10, TNIK, TNNT2, TNS4, TPM4, TPX2, TRIB1, TUBB3, UHRF1, UNC13A, USP11, VGF, ZFP36, ZNF680, ZNG1F

Down-regulated or lower (250):
LYRM1, WNT7A, AGFG2, DCAF16, CMBL, HSPA8, ATOX1, LCN2, YDJC, IFITM2, COL12A1, PHLDA3, UBA3, B2M, SLC38A5, EEIG1, MTUS1, SERPINA5, PLAU, IKBKE, METRN, AK4, MOK, SYNE4, HOXB7,
OTUB2, ZMPSTE24, ERVMER34-1, SYBU, INPP4B, RBM47, LTB, GLT8D2, LTBR, TGM2, ARHGAP29, PARP14, MLKL, NWD1, LITAF, PNO1, ARHGAP24, HOXB5, IFIT2, GDF11, HACL1, PPM1D, CHRNB1, PLK2, DRAM1,
BAG2, SFN, WDR77, PLEKHG1, TRIM2, IFIT3, SYNJ2BP, MARS2, TRIM7, VEZF1, CLIP4, EMB, ZMAT3, HSPA4L, TMEM68, CYP24A1, VCAN, HOXB6, THBS1, ATL3, CFB, CFLAR, MTA1, ME2, SLC39A10,
HSPB1, RPS27L, TRHDE, GDF15, KLK7, NFKBIA, RAMP1, DCTPP1, GALNT5, FHL2, RCL1, NDUFAF8, TP53I3, RND3, CISD3, TRAF3, TP53INP1, OSBPL3, SYTL3, TRIM22, TUBA4A, BIRC3, ARHGEF10L, CD59, ORM1,
MALT1, C5orf24, MYO5A, CDC42SE2, CXCL16, RGS2, ATXN10, LEPROT, CAV1, GALNT18, NTPCR, HOXB3, TMEM35B, EVA1A, PSMB9, PCDH9, ARL4C, RRM2B, COPS2, SLC35F3, RBMS2, COBLL1, ZMYND11, TAP1, LMO2,
TSPAN1, CDKN1A, UQCR11, NSL1, NDRG4, NFIA, PLCXD2, BIK, TESC, HOXA10, SH3RF2, NMI, SLC1A3, F3, EXOSC4, ZBED2, PRKAG2, RPL23AP82, BTN3A1, G3BP1, EHF, TLR3, FARSB, EPS8L2, NANOS1,
LRRC37A4P, EXOSC5, TMEM134, CRYBG1, SERPINA3, UBASH3B, ZNF587B, SCARA3, FGF2, ANXA3, HOXB9, DMAC1, SAA1, PEX10, SAMD12, OGFRL1, TNFRSF10C, FAS, EPN3, METTL8, ITGB8, NKX1-2, PDE3B, IL6ST, DDT,
KRT23, NFKB1, LPAR1, PLCB4, SRSF8, REXO2, SNTB1, PSMB10, DENND2A, HS6ST2, CLCF1, KLK8, FOXQ1, PROCR, JADE2, ALDH1A3, TMEM64, MRPS30, TRIM23, BTG2, BID, ATP6V1C1, APOBEC3C, MSMO1, C3,
HKDC1, CCDC9B, KLK10, FRAS1, TBC1D30, EID2, KLHDC2, ALDH3B1, HOXB4, CXCL1, ISCU, TRNP1, RETREG1, ZC3H12C, CCDC6, ZBTB38, ZNF219, NLRC5, CMTM7, PSTPIP2, FMC1-LUC7L2, HYAL1, TMC5, STK17A, ZHX2,
HDAC9, BCL2L1, SH3TC2, SKAP1, MYH16, HOXB8, FUCA2, USP31, SMURF2, DENND2B, CAV2, LBHD1, MBNL2, ADGRF1, TRIAP1, PCBD1, KRTAP2-3, TEX261, ATE1, NFE2L3, PDE12, NRG1, RHOD, LIX1L, DNPH1

Set: Modifier Mitotic Orchestrating Non-Synchronized GSE123957 1
Study: GSE123957
